Organism: Homo sapiens
Source: Harmonizome dataset LINCS L1000 CMAP Chemical Perturbation Consensus Signatures
Set type: small molecule perturbation
Association: gene-small molecule associations by differential expression of gene following small molecule perturbation
Measurement: gene expression by L1000 assay

Increased expression (220):
TAX1BP1, RAD9A, SLC1A4, BAMBI, ICAM5, PMM1, DMTF1, KATNA1, PTPN1, SPSB1, ENPP2, TIAM1, GORASP2, TMBIM1, CARMIL1, DNAJC6, IFT20, FGD6, GARS1, SPAG9, RMND5A, CTR9, SEC24C, WIF1, STK17A,
MARK3, WDR47, ACAA1, TST, LRRFIP2, ULBP2, TBX19, MAP1LC3B, CHCHD7, COQ8A, ACOT7, IP6K2, DYNC1H1, BCL10, TMED5, TPST1, TOB1, STX12, IL1RAP, SSR4, SLC33A1, ZSWIM8, B4GALT4, NANS, RALA,
NFIL3, HERPUD1, SLC9A6, RETSAT, PGR, PLEKHM1, PPARD, RPS6KA2, BUD31, BNIP3L, CRLF3, NRBF2, RMC1, MEF2A, RADX, CCNG2, PI4K2A, ZNHIT1, TSC22D3, TNXB, THOC2, PELI1, GOLGB1, RRAGC, LRRFIP1,
IDI1, EIF1B, SOD1, LMBR1L, ERG28, THAP9-AS1, CDK7, ENDOU, SERPINA5, ABHD5, GCC2, DAAM1, CYP27B1, TACC1, RAP1GAP, ING1, USP33, ZDHHC14, RNF103, RABAC1, RABGGTB, DDIT4, OSBPL2, MTFR1, PHKG2,
WIPI1, NARF, ITCH, ARHGEF18, SYNJ1, MAGT1, ZDHHC11, ZNF451, TMEM41B, LCMT1, KATNB1, SPINK1, HPSE, ETFDH, CREG1, OSER1, TSEN34, ATF3, FLRT1, MARCHF3, PLLP, NEMP1, SDF2, HECA, SLC30A1,
RIPK2, HBP1, DUSP8, SVEP1, C21orf91, PLEKHA1, MIR22HG, TSG101, DHCR24, CHIC2, SIRT7, ZNF654, PCSK5, P4HA2, URGCP, AGPAT4, TBPL1, ALOX12, CYTH1, MFSD12, DIAPH1, MARCHF2, RAMP1, HSD17B12, MSMO1,
MOAP1, SH3BP5, RSRP1, PAPSS2, MACO1, CLCN3, ERP44, CCDC28A, STX3, MAST3, ATP6V1H, TNNI3, RAP1B, TAOK3, HAND2-AS1, GTF2B, TTC21B, KDM3A, UPP1, TMEM39A, SPTLC2, ACSL3, TUFT1, CDKN1C, SHOC2,
HYOU1, ZNF419, AOC2, FDFT1, SLC31A1, GRAMD1C, TMBIM6, KCNE4, CPM, SREBF2, HSD17B7, AIFM1, LMAN2, STRN, ELMO2, SERINC1, MT1M, SEC61A1, CENPU, TDRD7, OSBP, SYF2, CHIA, PSAT1, ORC6,
HIVEP2, ILKAP, SFT2D2, CLN8, RUNDC3A, PTH1R, IL1R2, OAZ1, SLC6A2, LPIN1, ULK1, CASP3, FKBP14, TOR1B, IRAK4, FBXL12, INSIG1, SNX11, CT55, ZNF222

Decreased expression (211):
DLGAP5, TP53, ALG8, MRPL9, MLLT11, ENTR1, BICRAL, HES1, ANP32A, ZNF280D, FAM86B1, PRR16, GTF3C2, TSKU, EEF2KMT, CDK2AP1, LAG3, ZBTB22, DDX47, NCOA2, PDS5B, TRPM2, BANF1, NEDD4, FXN,
ICE2, MTPAP, TFAP4, PAAF1, TMCO6, TMEM209, MRPS14, LY6G5C, SYDE1, HOXA2, PTPN9, MTMR2, SRRM1, SERBP1, THAP12, WSCD2, LINC01278, TNFSF12, ZNF532, ATXN10, S100A7, SIRT5, IL12B, PMF1, ABCE1,
JHY, KEAP1, ZNF692, FADD, PTPRJ, SCRN1, MRGBP, HBD, PFN2, KNOP1, JADE2, KCNJ12, SMR3B, SPG21, TMEM185B, HDGF, RNASEH2B, SDAD1, RUNX2, DHRS12, COA4, TRPC3, GIP, BTBD2, ARHGEF17,
ALDH3A1, SDR39U1, ZMYM4, SNU13, ZNF239, MRPS27, UMPS, NAA80, CD244, SH2D4A, ANAPC13, DAB1, SLC22A3, GRWD1, APEX1, IGFBP4, STATH, OR7C1, FLT3LG, EXOSC2, UTP25, SEPHS1, NTF3, LATS1, RFX7,
PPP1R11, IL17A, PFAS, CDH7, ABCB11, ZNF544, ZFP2, MXRA8, AVEN, MLST8, BIN2, KRT6A, ALDH1B1, SOCS5, MLH3, ANP32E, SLC29A1, TENM4, NME4, TMEM177, QTGAL, MRPS34, RIPPLY3, LINC01963, HOXA7,
MAK16, GPR3, HECW1, UTS2, CST4, DPPA4, SLC25A15, SPRR1B, GABRG2, DIMT1, RRS1, SPDL1, MUC7, PYCARD, SNRPE, SRBD1, DRC8, RASA1, SLCO1B3, SMYD5, DSG2, GRM8, RABIF, GTF2IRD1, TNF,
SEMG2, URB1, ZC3H4, ZNF22, POLI, NSMAF, DDR1, DNAAF2, WDR12, KDM8, LINC00939, GABRB2, COX10, CD96, WIPF1, KRT5, ZKSCAN3, RBMX, S100A2, CUL4A, MGAM, GABRR1, IFT88, APIP, MED22,
WDR74, NREP, PATZ1, SENP6, SEC14L3, PUM3, GSAP, SLC11A2, MMACHC, TOR4A, CST2, KRT35, SLC25A13, ANXA1, NOL6, CYP4F11, PTPA, TLCD3A, RRAGB, MTNR1B, SNAPC5, B4GALT6, ATF7, GAST, CHRND,
LAMC1, HNRNPUL1, CD3G, CORO2B, SLC14A2, RSL1D1, MSH3, CASD1, KIF18B, ARRB1, SET

Gene list: BRD-K41999717
